Gene list: Esmolol (hydrochloride)_Hs 766T
Species: Homo sapiens
Database: Harmonizome dataset Tahoe Therapeutics Tahoe 100M Perturbation Atlas
Description: Esmolol (hydrochloride) perturbation in Hs 766T cell line (Tahoe Therapeutics)
Set type: drug perturbation
Association: gene-drug perturbation associations by differential expression of gene following drug perturbation
Measurement: gene expression by RNA-seq

Increased expression (100):
CD55, IL1RAPL1, PALM2AKAP2, DPYD, FLNB, FOXO1, PDLIM5, MTSS1, MSN, MYOF, PODXL, PDE4D, SULF1, SLC35F3, MACF1, HSPG2, TGM2, LMO7, MBNL1, APLP2, POTEF, DOCK5, PLS3, GRB10, DDX60L,
CD44, HIVEP3, KCNMA1, LAMA5, ASPH, BCAR3, ITGA6, AMOTL1, ITGA3, MYH9, AKAP13, RASAL2, ANO1, MYO10, BCL2L1, MEF2A, TIMP3, RIGI, PTK2, RIN2, PLEC, PSD3, CLU, PICALM, ITGA2,
NEK7, FOXP1, ACTN4, HSD17B2, PALLD, ENO1, TRIO, LRRFIP1, ZEB1, CDK6, H1-0, RABGAP1L, OSMR, EFNA5, MPRIP, TSC22D1, MAML2, HMGA2, SULF2, MECOM, ZC3HAV1, LAMC1, RAD51B, SRRM2, EGFR,
EXT1, PLXNA2, ALCAM, SMYD3, ST3GAL6, PLAT, LUZP1, MAP4K4, NFAT5, CAV1, PRSS23, VCL, CAPRIN2, ASAP2, DST, SLCO4A1, AOPEP, TBC1D8, ADAMTS6, PCDH1, CEMIP, LAMC2, SAMD9, FTH1, CDH11

Decreased expression (100):
- PTMA (prothymosin alpha)
- HSPA5 (heat shock protein family A (Hsp70) member 5)
- TMSB10 (thymosin beta 10)
- KDM3A (lysine demethylase 3A)
- RPLP1 (ribosomal protein lateral stalk subunit P1)
- TPT1 (tumor protein, translationally-controlled 1)
- RPS24 (ribosomal protein S24)
- IRF2BP2 (interferon regulatory factor 2 binding protein 2)
- OGA (O-GlcNAcase)
- IGF2 (insulin like growth factor 2)
- RPL35A (ribosomal protein L35a)
- FTL (ferritin light chain)
- DLG1 (discs large MAGUK scaffold protein 1)
- ARFGEF2 (ARF guanine nucleotide exchange factor 2)
- LMNA (lamin A/C)
- SCD (stearoyl-CoA desaturase)
- RLF (RLF zinc finger)
- ARL6IP1 (ARL6 interacting reticulophagy regulator 1)
- NAMPT (nicotinamide phosphoribosyltransferase)
- RPL31 (ribosomal protein L31)
- SEC31A (SEC31 homolog A, COPII component)
- RPS21 (ribosomal protein S21)
- RPL34 (ribosomal protein L34)
- PJA2 (praja ring finger ubiquitin ligase 2)
- MORF4L2 (mortality factor 4 like 2)
- S100A10 (S100 calcium binding protein A10)
- RPL36A (ribosomal protein L36a)
- GOLGA4 (golgin A4)
- PNRC1 (proline rich nuclear receptor coactivator 1)
- SF3B2 (splicing factor 3b subunit 2)
- TAF1D (TATA-box binding protein associated factor, RNA polymerase I subunit D)
- MINDY2 (MINDY lysine 48 deubiquitinase 2)
- ARF1 (ARF GTPase 1)
- EIF1 (eukaryotic translation initiation factor 1)
- IER3 (immediate early response 3)
- GNAS (GNAS complex locus)
- MATR3 (matrin 3)
- PTP4A2 (protein tyrosine phosphatase 4A2)
- EEF1D (eukaryotic translation elongation factor 1 delta)
- HLA-E (major histocompatibility complex, class I, E)
- TMSB4X (thymosin beta 4 X-linked)
- LMAN1 (lectin, mannose binding 1)
- TKT (transketolase)
- NAP1L1 (nucleosome assembly protein 1 like 1)
- HNRNPH1 (heterogeneous nuclear ribonucleoprotein H1)
- VDAC1 (voltage dependent anion channel 1)
- MARCKS (myristoylated alanine rich protein kinase C substrate)
- SUCO (SUN domain containing ossification factor)
- PARK7 (Parkinsonism associated deglycase)
- STAU1 (staufen double-stranded RNA binding protein 1)
- MARCHF6 (membrane associated ring-CH-type finger 6)
- ANLN (anillin, actin binding protein)
- RPL4 (ribosomal protein L4)
- NPM1 (nucleophosmin 1)
- MXI1 (MAX interactor 1, dimerization protein)
- ATP1B1 (ATPase Na+/K+ transporting subunit beta 1)
- CANX (calnexin)
- SERINC3 (serine incorporator 3)
- P4HA2 (prolyl 4-hydroxylase subunit alpha 2)
- ARRDC3 (arrestin domain containing 3)
- KPNB1 (karyopherin subunit beta 1)
- DNAJA1 (DnaJ heat shock protein family (Hsp40) member A1)
- CALM2 (calmodulin 2)
- TAF15 (TATA-box binding protein associated factor 15)
- HLA-B (major histocompatibility complex, class I, B)
- RBM39 (RNA binding motif protein 39)
- CAVIN1 (caveolae associated protein 1)
- NPEPPS (aminopeptidase puromycin sensitive)
- SLC31A1 (solute carrier family 31 member 1)
- RPS5 (ribosomal protein S5)
- SLC25A36 (solute carrier family 25 member 36)
- RPS27A (ribosomal protein S27a)
- HYCC2 (hyccin PI4KA lipid kinase complex subunit 2)
- DPM1 (dolichyl-phosphate mannosyltransferase subunit 1, catalytic)
- COPB2 (coat protein complex I subunit beta 2)
- SEPTIN2 (septin 2)
- RSL1D1 (ribosomal L1 domain containing 1)
- PRRC1 (proline rich coiled-coil 1)
- COPB1 (coat protein complex I subunit beta 1)
- FOXO3 (forkhead box O3)
- YWHAB (tyrosine 3-monooxygenase/tryptophan 5-monooxygenase activation protein beta)
- UBC (ubiquitin C)
- BIRC2 (baculoviral IAP repeat containing 2)
- CLINT1 (clathrin interactor 1)
- TRPM7 (transient receptor potential cation channel subfamily M member 7)
- DHRS3 (dehydrogenase/reductase 3)
- RPL5 (ribosomal protein L5)
- UQCRH (ubiquinol-cytochrome c reductase hinge protein)
- GPCPD1 (glycerophosphocholine phosphodiesterase 1)
- MAP3K2 (mitogen-activated protein kinase kinase kinase 2)
- GATA6 (GATA binding protein 6)
- RPL39 (ribosomal protein L39)
- RPS20 (ribosomal protein S20)
- CSE1L (chromosome segregation 1 like)
- TMEM123 (transmembrane protein 123)
- KHSRP (KH-type splicing regulatory protein)
- ANKRD10 (ankyrin repeat domain 10)
- AP3B1 (adaptor related protein complex 3 subunit beta 1)
- KIAA1217 (KIAA1217)
- GM2A (ganglioside GM2 activator)
